Organism: Homo sapiens
Source: Enrichr library HDSigDB Human 2021
Set type: gene signatures collected for Huntington's disease research
Resource: https://www.hdinhd.org/

Genes (187):
ACTC1, ACTN1, ADAMTS1, ADPRHL1, AGAP1, AHDC1, ANGPTL2, APH1A, APOOL, ARF3, ARHGAP24, ARMCX1, ARPC3, ARPP21, ARSA, ATG3, ATP2A2, BAZ1A, BEX4, BRD4, C1R, CAMK2B, CASP4, CASP5, CBR1,
CBX4, CCDC43, CCDC8, CCN1, CD34, CD82, CDC42BPB, CDKN1A, CFH, CHFR, CLCC1, CLEC11A, CLEC14A, CLIP1, CMAS, CRACDL, CRIP2, CSK, CSTB, CTSZ, DLL1, DNAAF5, DPY19L1, DSTN, DTNBP1,
DYNLT1, EEF1A1, EEF1A1P5, EFCAB7, ETS2, FBLN1, FILIP1L, FKBP2, FOXC1, FRMD3, FRMD8, FRMD8P1, FSCN1, FST, GALNT11, GCLM, GIMAP5, GIMAP7, GINM1, GLUD1, GLUD2, GPR137, GRB2, GRN, GSN,
HACD3, HCFC1R1, HMGB2, HNRNPR, HPRT1, HSPA2, HSPA5, HSPH1, ID1, ID2, ID3, IDH3B, IFITM2, IFITM3, IGBP1, IGBP1C, IGF2, IGFBP4, IGFN1, JAG2, JAM3, JOSD2, KANK2, KCTD12, KLHL28,
KRT10, LDOC1, LGMN, LRP4, LRPAP1, LYPLA1, LYPLAL1, MAGOH, METTL2A, METTL2B, MPDZ, MPV17, MRPL32, MSI2, MTCP1, MYBPH, MYDGF, NDN, NOL12, NUDT16L1, NUP93, OAZ2, OLIG1, OSBPL2, PAIP2,
PFKP, PHLDA3, PKM, PLPP3, PNCK, PNMT, POP5, PPARGC1B, PPIG, PPIL6, PPP1R14C, PPP1R18, PPP2R2B, PREPL, PRKAR1A, PRMT6, PSMD10, PTPN1, PYGB, RGS16, RGS2, ROCK1, RTL6, RUNX1T1, SCHIP1,
SCO1, SDF2L1, SH3BGRL3, SIAE, SIPA1L2, SLC8A3, SMAD9, SNX1, SORBS1, SORBS2, SOX17, SPRY2, SRP19, SUGP2, SUGT1, TCEA2, TECPR1, TGFBRAP1, TMEM9, TMIE, TNFRSF12A, TNFRSF19, TNIK, TSG101, TSLIG3C,
UBAP2L, UBE2H, UCHL3, UCK2, USP16, VPS37B, VWA5A, ZFP91, ZNF329, ZNF503, ZNF580, ZSCAN18

Gene list: Genes Up-Regulated In Myotonic Dystrophy 2 Markers In Human Vastus Lateralis GSE45331
Study: GSE45331
